LJP005 SKBR3 3H-BYL719-0.12
Homo sapiens, Enrichr library LINCS L1000 Chem Pert

Set type: genes differentially expressed after treatment with a drug or compound
Resource: https://clue.io/

Up-regulated or higher (36):
TM4SF1, TNC, KAT6B, ACTG2, SRC, DMD, HEY1, FZD7, AMIGO2, PBX1, ZSCAN18, GRB7, TOP2A, KRT5, C6orf62, EIF1AY, DEPP1, KDM5D, CNN1, DDX3Y, OAT, CTSZ, ID4, POLG2, NXT2,
CCNG2, MX2, ZNF217, ACTA2, KRT14, EPHA3, NAT1, RPS4Y1, RBM47, VIM, PLPP3

Down-regulated or lower (42):
- NRN1 (neuritin 1)
- IGHM (immunoglobulin heavy constant mu)
- TUBA4A (tubulin alpha 4a)
- RGCC (regulator of cell cycle)
- IGHD (immunoglobulin heavy constant delta)
- IGKV1-5 (immunoglobulin kappa variable 1-5)
- CASP2 (caspase 2)
- TFF3 (trefoil factor 3)
- IGL (immunoglobulin lambda locus)
- TSC22D2 (TSC22 domain family member 2)
- IL17RB (interleukin 17 receptor B)
- XIST (X inactive specific transcript)
- ISG20 (interferon stimulated exonuclease gene 20)
- BMP2 (bone morphogenetic protein 2)
- DDX10 (DEAD-box helicase 10)
- SELENOP (selenoprotein P)
- RARRES2 (retinoic acid receptor responder 2)
- SNAP25 (synaptosome associated protein 25)
- AQP3 (aquaporin 3 (Gill blood group))
- NEFM (neurofilament medium chain)
- CDC25B (cell division cycle 25B)
- IGLJ3 (immunoglobulin lambda joining 3)
- AKAP12 (A-kinase anchoring protein 12)
- PCP4 (Purkinje cell protein 4)
- CRABP1 (cellular retinoic acid binding protein 1)
- SYT1 (synaptotagmin 1)
- IGFBP2 (insulin like growth factor binding protein 2)
- SLC38A1 (solute carrier family 38 member 1)
- IL32 (interleukin 32)
- CELF2 (CUGBP Elav-like family member 2)
- CHN1 (chimerin 1)
- VSNL1 (visinin like 1)
- ZFP36L2 (ZFP36 like 2 zinc finger CCCH-type)
- GZMA (granzyme A)
- H1-0 (H1.0 linker histone)
- HOMER3 (homer scaffold protein 3)
- PRKACB (protein kinase cAMP-activated catalytic subunit beta)
- KLF4 (KLF transcription factor 4)
- CCND2 (cyclin D2)
- IGLV3-19 (immunoglobulin lambda variable 3-19)
- JUN (Jun proto-oncogene, AP-1 transcription factor subunit)
- S100P (S100 calcium binding protein P)
